Organism: Mus musculus
Source: Enrichr library Ligand Perturbations from GEO
Set type: genes differentially expressed after treatment with a ligand
Resource: http://www.ncbi.nlm.nih.gov/geo/

Up-regulated or higher (299):
Bbln, 5730408K05Rik, AA545190, Aars1, Abce1, Acod1, Acot7, Acot9, Acsl4, Acss1, Acta1, Acy3, Adh5, Adm, Aff4, Ago2, AI503316, AI607873, Akap9, Akirin1, Alcam, Aldh1a2, Aldh1a7, Aldh3a1, Alox12,
Alpl, Amd2, Ank, Anln, Anxa3, Ap2a2, Ap3m1, Areg, Arg2, Asns, Atf4, Atp13a1, Atp1a1, Atp7a, Atp7b, Atp8a1, Avpr2, Bcat1, Bckdhb, Bex6, Bmp2k, Bysl, C1qa, C78893, Calca,
Ca6, Ccng1, Cd14, Cdcp1, Cdo1, Cdr2, Ceacam1, Cebpd, Cenpb, Chrd, Chuk, Ckmt1, Clcn5, Cldn3, Cldn4, Cldn7, Clvs1, Cnn2, Col15a1, Col4a1, Col5a2, Cp, Creld2, Ctla2a, Ctps1,
Cycs, Cyp26a1, D5Ertd102e, D9Ertd306e, Dbt, Ddx21, Ddx3x, Ddx41, Dhcr24, Dhx36, Dnajb11, Dnajc3, Dnajc5, Dpep1, Dpp3, Dus1l, Dusp1, Edem1, Egfl8, Eif2s1, Eif4g1, Eln, Epb41, Errfi1, Etnk1,
Farsb, Fcgbp, Fkbp11, Fkbp5, Fos, Fst, Fuca1, Fzd1, G6pdx, Gars1, Gcat, Gcnt2, Ggct, Gm12693, Ighv3-6, Gnl3, Gnpnat1, Gramd2b, Gstm2, Gys1, Gzmb, H2-M1, Hbegf, Hccs, Hdc,
Hif1a, Hipk3, Hk2, Hnrnpll, Hoxa10, Hoxa11, Hoxa11os, Hspa14, Hspa1a, Hspa1b, Hspa5, Hsph1, Iars1, Icam2, Ifngr2, Igf1, Igha, Ihh, Il13ra2, Il18r1, Il6, Il6ra, Impdh1, Iqgap2, Itpa,
Kcnd3, Kpna1, Kpna2, Kras, Krt7, Leprot, Lgalsl, Lmo7, Lrp6, Lrrc59, Ltv1, Ly6a, Mafk, Mak16, Manf, Mars1, Mat2a, Mela, Mettl1, Mgat2, Miox, Mir686, Mphosph10, Mrpl16, Mrpl20,
Mrpl54, Mrps22, Mt1, Mthfd2, Mtrex, Myd88, Naa15, Nde1, Nfkbiz, Noct, Nos3, Npl, Nubp1, Nucb2, Nudt19, Nup93, Olfm1, P2ry2, P4ha2, Pak1ip1, Parg, Pde7a, Pdia6, Pdk3, Pdzk1ip1,
Pex11a, Pgm1, Pgp, Pik3c2a, Pla2g10, Plscr1, Pmpca, Pno1, Ppa1, Ppan, Ppp1r14b, Ppp3r1, Ppp4c, Ppp5c, Prelid3b, Prom1, Prss58, Psme4, Ptk2b, Rars1, Rbm26, Rdx, Resp18, Rhob, Rhoj,
Ripor2, Rmdn3, Rock2, Rraga, Rrp12, Rrs1, Sec14l1, Sec23b, Sec24b, Sec61a1, Selenos, Sephs2, Serp1, Sgk1, Sh3pxd2a, Shmt1, Slain1, Slc1a4, Slc20a1, Slc2a1, Slc2a3, Slc31a1, Slc33a1, Slc35b1, Slco3a1,
Slfn2, Snrpd3, Spart, Sphk2, Sprr2b, Sprr2i, Srm, Ssr2, Ssr3, St6galnac6, Stc2, Stim1, Stip1, Stx12, Stx18, Taf9, Tagln3, Tars1, Tent5a, Tent5c, Tfrc, Tgfbr3, Timm23, Timm8a1, Tiparp,
Tmem147, Tmem167, Tmem9b, Tnfrsf21, Tomm40, Tsr1, Tubb2a, Tubb3, Ube2f, Ube2s, Uqcc2, Utp4, Vcan, Vcl, Vipr1, Vmp1, Wdr74, Wdr75, Wnt11, Xist, Xpnpep1, Ybx2, Zbtb16, Zdhhc3

Down-regulated or lower (301):
Rai2, Xpc, Sesn1, Rpa2, Eif2a, Hmgn2-ps1, Epb41l4aos, Fbln2, Kcnj8, Ctsf, Ppp2r5a, Ddit3, Ptprf, Gsta4, Rspo1, Emp1, Sord, Snrk, Ptpn13, Rev3l, Enpp2, Epb41l4a, LOC674800, Ncam1, Baiap2l1,
Slc44a1, Ube4b, Pros1, Sirt3, Ift20, Mxi1, Dbndd2, Mast3, 2310010J17Rik, Stmp1, Med24, Gabarapl1, Plin2, Limch1, Rarres2, Cachd1, Tdp2, Lgals3, Me1, Cyb5r3, Ces2g, Acadm, Chpt1, Serf1, Cd1d1,
H2-Eb1, Emb, Zbtb20, Cdc42ep4, Cpxm1, Pls3, Mtv43, Mmp11, Rmnd5a, Tek, Pmf1, Satb1, Fxyd1, Pea15a, Ptprb, Ptgr1, Maged2, Adra2c, Efnb2, Cldn5, Vamp4, Ephb3, Cox7a2l, Vkorc1, Hsd17b11,
Glrb, Foxa2, Sgce, Cog6, Slc1a1, Pura, Sumf1, Aldoc, Crip2, Rpl36a, Sema5a, Fam171a1, Mgp, Vegfb, Cpq, Hp1bp3, Sfrp4, Paip2, Rps25, H1f10, Ppp2r2b, Twsg1, Tkt, Id3, Ttc3,
Fxyd3, Prdm1, Gm10845, Ypel3, Use1, Mdk, Rin2, H2az2, Decr1, Nfib, Wnt4, Nr1d2, Tec, Atp6ap2, Dhrs7, St3gal6, Cd302, Abcg2, Nynrin, Ephx1, Crebrf, Ifnar1, Kitl, Pkp4, H2bc1,
Gstt1, Maged1, Haus4, Tst, Phpt1, Vegfc, Lum, Id4, Cavin2, Ncor2, Nudt4, Mxd4, Supt4a, Pck2, Nsg2, LOC433053, Anpep, Atp1a2, Tns2, Pon2, AU021092, Rora, Ablim1, Msx2, Dbp,
Sqstm1, Cnot6l, Cpe, Nrp1, Clec3b, Rnf181, Hebp1, Tgif1, Gjb2, Arhgef28, Dkk3, Igkv4-58, Igfbp3, Mdfic, Nav1, Pcdhga10, Vps41, Mapre2, Rere, Aldh1a3, Zfhx3, Txndc16, Ltbp1, Ghr, Dpt,
Dlx6, Tbx3, Efna1, Ak1, Cacnb3, Ctnnd2, Cxcl14, Zfp688, Cyp4v3, Sema3e, Pla2g7, Tmem119, Chchd10, Rtn2, C80360, Prkd1, BC005624, Rbp1, Slc7a7, Thy1, Cast, Selenbp2, S100g, BC094435, Ift70b,
Slc15a2, Phlda1, Dkk2, Slc27a1, Cd83, Maf1, Ltbp4, Acyp2, Cxcr4, Sod1, Taf1a, Cln6, Nsa2, Angptl2, Man1b1, Aaas, Fmo1, Tgfbi, Aebp1, Gm5879, Dcaf8, Ccdc90b, Sfrp1, Npc1, Pltp,
Arhgef3, Mycl, GM19286, Gstt2, Thbs1, Prnp, Adamdec1, Phldb1, Inmt, Itgb4, Calb1, Pnrc1, Wdr45, Cxcl12, Akap12, Utrn, Rad51b, 2610005L07Rik, Robo1, Tnc, Nrep, Igkv15-103, Scd1, Nkx2-5, Ndp,
Abca4, Ebf1, Sdc4, Cdh16, Cd200, Snrpg, Mapk3, Prss23, Scx, Cfd, Itm2c, Gab1, Ca3, Ldaf1, AU020206, Mia, Eya2, Marcks, Ing1, Wnt6, Adrb2, Adgrg1, Arl4c, Nop53, C2cd3,
Anxa11, Itm2a, Gpam, Acsl1, Ces1d, Ggh, Tprg1l, Cherp, Cdkn1c, Irag1, Ezh1, Efhd1, Bnip3l, Ptpn22, Pdpn, Thrsp, C1rb, Gas6, Rps12, Lpin1, Abcb1a, Gdpd3, Apcdd1, F3, Tef,
Tspan12

Gene list: progesterone_mouse_uterine horn_GDS187_ligand:47
Study: GDS187
